Gene set: sulfadimidine-3765
Species: Homo sapiens
Database: Harmonizome dataset CMAP Signatures of Differentially Expressed Genes for Small Molecules
Set type: small molecule perturbation
Association: gene-small molecule associations by differential expression of gene following small molecule perturbation
Measurement: gene expression by microarray

Increased expression (100):
- AADAC (arylacetamide deacetylase)
- ACE (angiotensin I converting enzyme)
- ACKR5 (atypical chemokine receptor 5)
- ADGRL3 (adhesion G protein-coupled receptor L3)
- AFDN (afadin, adherens junction formation factor)
- ALPK3 (alpha kinase 3)
- ANP32A-IT1 (ANP32A intronic transcript 1)
- AQP4 (aquaporin 4)
- ASTN1 (astrotactin 1)
- ATP10A (ATPase phospholipid transporting 10A (putative))
- C2orf72 (chromosome 2 open reading frame 72)
- CAMK2B (calcium/calmodulin dependent protein kinase II beta)
- CCDC177 (coiled-coil domain containing 177)
- CCKAR (cholecystokinin A receptor)
- CDH6 (cadherin 6)
- CEACAM7 (CEA cell adhesion molecule 7)
- CLEC10A (C-type lectin domain containing 10A)
- CLEC1A (C-type lectin domain family 1 member A)
- CLEC4E (C-type lectin domain family 4 member E)
- CNN1 (calponin 1)
- CNTFR (ciliary neurotrophic factor receptor)
- COL14A1 (collagen type XIV alpha 1 chain)
- COL16A1 (collagen type XVI alpha 1 chain)
- CSF2 (colony stimulating factor 2)
- CSF2RA (colony stimulating factor 2 receptor subunit alpha)
- CTNS (cystinosin, lysosomal cystine transporter)
- DCT (dopachrome tautomerase)
- DDX3Y (DEAD-box helicase 3 Y-linked)
- DMWD (DM1 locus, WD repeat containing)
- DNAJC16 (DnaJ heat shock protein family (Hsp40) member C16)
- DRICH1 (aspartate rich 1)
- DST (dystonin)
- EVI5 (ecotropic viral integration site 5)
- FCAR (Fc alpha receptor)
- GLYAT (glycine-N-acyltransferase)
- GOLGA8A (golgin A8 family member A)
- GP6 (glycoprotein VI platelet)
- H3C1 (H3 clustered histone 1)
- HAVCR1 (hepatitis A virus cellular receptor 1)
- HPX (hemopexin)
- IGF1 (insulin like growth factor 1)
- IL22RA1 (interleukin 22 receptor subunit alpha 1)
- IL32 (interleukin 32)
- IRF8 (interferon regulatory factor 8)
- KANK1 (KN motif and ankyrin repeat domains 1)
- KCNAB1 (potassium voltage-gated channel subfamily A regulatory beta subunit 1)
- KIAA0319L (KIAA0319 like)
- KLF13 (KLF transcription factor 13)
- KRT33A (keratin 33A)
- LCP2 (lymphocyte cytosolic protein 2)
- LHB (luteinizing hormone subunit beta)
- LINC00216 (long independently transcribed non-coding RNA 216)
- MAP3K1 (mitogen-activated protein kinase kinase kinase 1)
- MRAS (muscle RAS oncogene homolog)
- MXD4 (MAX dimerization protein 4)
- NEUROD1 (neuronal differentiation 1)
- NFASC (neurofascin)
- NFIB (nuclear factor I B)
- NOVA2 (NOVA alternative splicing regulator 2)
- OXCT2 (3-oxoacid CoA-transferase 2)
- PAPPA (pappalysin 1)
- PDE10A (phosphodiesterase 10A)
- PDIA2 (protein disulfide isomerase family A member 2)
- PDLIM5 (PDZ and LIM domain 5)
- PLK3 (polo like kinase 3)
- PMFBP1 (polyamine modulated factor 1 binding protein 1)
- PML (PML nuclear body scaffold)
- PRB4 (proline rich protein BstNI subfamily 4)
- PRDM1 (PR/SET domain 1)
- PTCH2 (patched 2)
- PTCRA (pre T cell antigen receptor alpha)
- RALGAPA1 (Ral GTPase activating protein catalytic subunit alpha 1)
- RALGPS1 (Ral GEF with PH domain and SH3 binding motif 1)
- RARA (retinoic acid receptor alpha)
- RHBDD3 (rhomboid domain containing 3)
- RHCE (Rh blood group CcEe antigens)
- RIMS2 (regulating synaptic membrane exocytosis 2)
- RNGTT (RNA guanylyltransferase and 5'-phosphatase)
- RUNX1T1 (RUNX1 partner transcriptional co-repressor 1)
- RYR1 (ryanodine receptor 1)
- SEMA4G (semaphorin 4G)
- SENP3 (SUMO specific peptidase 3)
- SERPINB3 (serpin family B member 3)
- SLA (Src like adaptor)
- SLC10A1 (solute carrier family 10 member 1)
- SLC16A5 (solute carrier family 16 member 5)
- SLC28A1 (solute carrier family 28 member 1)
- SLCO1C1 (solute carrier organic anion transporter family member 1C1)
- SOX21 (SRY-box transcription factor 21)
- SYMPK (symplekin scaffold protein)
- SYT2 (synaptotagmin 2)
- TADA3 (transcriptional adaptor 3)
- TAT (tyrosine aminotransferase)
- TBC1D1 (TBC1 domain family member 1)
- TBXA2R (thromboxane A2 receptor)
- VPS53 (VPS53 subunit of GARP complex)
- WSB1 (WD repeat and SOCS box containing 1)
- ZBED2 (zinc finger BED-type containing 2)
- ZNF280A (zinc finger protein 280A)
- ZSCAN18 (zinc finger and SCAN domain containing 18)

Decreased expression (98):
SCG2 ODAD2 CRMP1 TUBA4B CDKL3 ACSS3 BMP4 IRF2BP1 PLPPR1 TAOK1 HOXA2 ZNF667 GRAMD1C TRAIP ZNF862 RAC3 ABCA3 PIM2 PDK4 GPRASP1 APOL6 SCN9A PACC1 TBX19 HPN
TRAC PRB3 STK16 NPM3 MRM1 NCS1 DGCR11 DEF6 FAAP24 WDR25 CD79B SH2D2A DNAJA4 TEDC2 RWDD2A H2AC4 TFCP2L1 HDAC7 KLHL28 LMO7 SYT17 PLEKHG6 IPO8 PRPH IL12A
OR2F1 SAMSN1 ZNF480 TNFRSF8 PCSK7 ODF2 HROB ZNF222 ZDHHC11 POLR1HASP NGF FLCN IDI2-AS1 PGGT1B SH3TC1 LHPP OVOL1 CCDC186 SCGB2A2 RNF125 BTF3P12 MTA2 FAAP100 DNAH7 ADGRF1
AURKC ABHD18 KCTD20 KCNJ2 P2RY1 UBQLN4 TRABD RAB4B FBXL15 CLEC2B ADGRB2 MTHFSD RNF19A ARHGEF26 ABCG2 WNT7A YY2 MRPS18C BDKRB1 TSPAN32 RNF43 PGP C5
